# CPC016 SKB 24H-aminopurvalanol a-10.0

Organism: Homo sapiens
Source: Enrichr library LINCS L1000 Chem Pert
Set type: genes differentially expressed after treatment with a drug or compound
Resource: https://clue.io/

Up-regulated or higher (44):
ZSCAN12, NBR1, PTMA, ZNHIT2, PREPL, CPNE6, MAP2K2, WSB1, ZNHIT1, ZYX, LEPR, HUS1, DYNC1LI1, EDEM1, MTMR7, ABCA1, ZPBP, ZNF821, MEIS3P1, ZNF839, HUNK, DCAF11, FRZB, ZZEF1, NCR3,
ZNF83, TMT1A, OAT, EDA2R, MT1G, CPOX, LAMB4, RGS5, ZRSR2, COL1A1, BEX4, PHKA1, SLC26A1, CYP1A2, JUN, ERG28, INHBE, ZSCAN16, CYP39A1

Down-regulated or lower (102):
KHDRBS3, NOP14-AS1, DHX29, NCKAP1, CEP85, CPA2, NUP133, ABCB6, KIAA0319L, CDC27, HGF, CD7, KIFBP, STIMATE, CRY2, PMPCA, AMZ2, GUK1, DENR, CRYGA, IGFBP1, FASTKD1, CALM1, THAP11, CRYGB,
CCL5, RFX5, CCL19, EPS8, PVRIG, GNG11, ANK2, HHEX, ADCY2, PRCP, ECPAS, GOLGB1, PRY, ERBIN, PROM1, BID, ARMC9, CA12, MSH6, GGA1, CDH6, NPHS2, RNMT, ESRRA, CPNE6,
GZMB, NPBWR2, SSBP2, GOLPH3L, NPHS1, CSGALNACT2, MAU2, KAT7, DKC1, ST3GAL6, ADSL, AP3D1, AK2, PMP22, LRRC15, CIB2, AKT1, PSMC6, RECK, TMEM156, COX7C, DBP, C11orf71, ARHGAP25, ITGB3,
C22orf31, BCR, ATG4A, TESK1, BRD4, COL8A1, CHRNA4, CACNB1, PNLIPRP2, BCLAF1, CPA1, CLDN7, GDI2, KIR3DL1, DOCK6, RARB, POP4, CD53, DDAH1, NR2F6, PIGB, CRYGC, ADM, DENND5B, CHD7,
EIF3M, CLN5
